Gene list: OR2L13
Species: Homo sapiens
Database: Harmonizome dataset LINCS L1000 CMAP CRISPR Knockout Consensus Signatures
Description: olfactory receptor, family 2, subfamily L, member 13. Olfactory receptors interact with odorant molecules in the nose, to initiate a neuronal response that triggers the perception of a smell. The olfactory receptor proteins are members of a large family of G-protein-coupled receptors (GPCR) arising from single coding-exon genes. Olfactory receptors share a 7-transmembrane domain structure with many neurotransmitter and hormone receptors and are responsible for the recognition and G protein-mediated transduction of odorant signals. The olfactory receptor gene family is the largest in the genome. The nomenclature assigned to the olfactory receptor genes and proteins for this organism is independent of other organisms. [provided by RefSeq, Jul 2008] (NCBI Entrez Gene Database, 284521)
Link: https://ncbi.nlm.nih.gov/gene/284521
Set type: gene perturbation
Association: gene-gene associations by differential expression of gene A following perturbation of gene B
Measurement: gene expression by L1000 assay

Increased expression (249):
SIRT3 IFITM1 STC2 CXCL14 ANPEP RB1 CPE AQP1 AKR1C3 IFITM2 ID1 MET IGFBP5 SERPINA1 AGT ARMCX2 SC5D PCP4 ADIRF ABAT ACAT2 RCBTB2 NFATC3 PCOLCE COL6A3
DHCR24 AKR1C1 AKR1C2 IFITM3 ARG2 ELN MXRA7 ZNF395 S100A4 ABCC4 RGCC TIMP1 LOXL1 LSM5 LRRC17 DLK1 MMP2 NPTX1 TIMP3 MECOM ALG8 HCP5 RIC8A CGA LPAR1
FST SERPINI1 CHKB AQP3 POLR2D SELENOP TMT1A VEGFC HPN CEACAM6 CCL4 PRDX2 S100A6 SEPTIN10 PGGHG XCL1 POLR2L CD151 COL3A1 CPB1 TMSB15A G0S2 FSTL1 NTRK2 PAK1
NDRG3 INHBB A2M VEGFA SMARCC2 WIPI1 COL1A2 CPA3 AUTS2 TMEM41B DEAF1 AREG CACNA2D2 GSTM3 NBL1 PPARG HAT1 BGN GPC3 SCUBE2 CD69 PTN AHSG NNMT PLPP3
SELENBP1 TNNT1 DHCR7 COMP NPY TTC39A DAB2 GATA2 S100A2 ASS1 TMEM80 CLEC5A ACAD8 FRZB ORM1 LRP2 SLC6A3 NECAB3 IFI44 ATP8A1 SRGN LPAR6 ESYT1 TBL1X AAMDC
COLEC12 TBP AHCYL1 MFAP2 TPSAB1 ADD1 MT1E AK5 AFP CAMK1 RPA3 KRT5 BANK1 NDUFB6 GJA1 PCK2 SMARCA1 YES1 SPATS2L ALB PHACTR2 TLE4 OLFM1 AURKB BCAT2
RGS16 CLNS1A NECTIN3 CIT KIF1A FXYD1 HYOU1 NFKBIE CEACAM1 CYTL1 PARM1 LGALS1 LOX CBX1 LRRN3 UROD S1PR1 ZBTB18 GNG10 MPZL2 MAF MCFD2 GMPR ADARB1 CHMP6
CTNNAL1 TRH GPSM2 ENPP4 TPBG BDH2 KLK3 BLTP1 CBS GFOD3P FBLN1 HAS2 SGSM2 AUH CAVIN2 CTSZ CD74 GNG5 TALDO1 NARS2 SERPINE2 P2RX5 CFB CYFIP2 ATP5MC3
CTR9 RPS6KA2 GOT2 MYL6B NELFCD PDE4A H1-0 TRIM68 HBB IL11RA KIF2C IMPA2 ENG RAI2 TOX PLAGL1 COQ9 AGTR1 NTS SQLE SHANK2 SYT1 GOT1 GSTT2 CCND2
PHKA2 KRT17 GLS FNDC3A ORAI3 EPS8L2 PSTPIP2 PDGFC CRTC3 MED28 TENT4A IFIT1 RTN2 NEDD4L TMEM184B SHMT2 KIF20A BBS1 VPS72 NSD2 ARNT2 SDHA VEGFB APOB

Decreased expression (250):
ATF3 CHP1 PROM1 ADH1B KRT7 CXCL5 RFC2 RARRES1 LGALS13 ALDH3A1 TLCD3A TAGLN2 TFRC SLC5A6 TNFAIP2 CSTA NVL GABRP TRIM16 MBL2 MEN1 DRC9 S100A7 TFAP2C AKR1B10
PSAP PLK1 GATA6 CYP24A1 AK4 DUSP5 ELF1 PLN TM4SF4 UBE2S REG1A CALML5 DAAM1 SRC TNFRSF17 PEG3 INAVA RNASE2 ZMAT3 ADAT1 SLC12A2 ZMYM2 RIOK3 DEPP1 KRT81
SAMHD1 HTR2B UFM1 ODAM PDZD2 CTSE ARL14 LY6D MS4A6A AP1S2 FOSB NR0B1 CCR2 S100A8 RRAD DCHS1 ABCG2 KMO SPRED2 ALDH1A3 KLF6 SPINK2 CMAHP TCEAL2 ABCA8
HSD17B2 EIF5 MYO5A PHLDA2 F2R MYB CRIP1 IRS2 CNR1 JUNB HSPB1 INSM1 F12 SLC7A7 CD163 ALDH3B2 IL6R GCH1 TDO2 VLDLR BCL2A1 RAMP1 PTPRZ1 PTGES TBC1D8
LAD1 DCN TRIB2 GPNMB ADA AP1S1 CENPU KRT8 DUSP10 TRIM9 SPON2 MTA1 BIK MCTP1 STK10 SINHCAF TNFAIP3 MYRF TCIM EIF2S3 KYNU COPS2 HDAC9 MLF1 EGR1
BAD AMMECR1 ECM2 CRIP2 LYST EPHB3 MAPK6 AGR2 LIAS PIPOX FRS2 KLK10 ZKSCAN1 FPGS NLGN4X MORC4 SERINC5 VPS13C TMEM255A SCGB2A2 CSRP3 TEX10 HSPH1 MYO1E NKX2-1
BAG5 IRF8 LTBP2 PLAT DDX3X RIPK4 LAT2 PAPPA CGRRF1 CHRDL1 CEP135 GPRC5B ASB9 SYNM PPP3R1 TNS3 SLC1A1 KCTD5 CD82 MEF2C BAMBI LINC00623 RAB8B EHF COPS7A
COL7A1 SMAD2 TSC22D1 S100A9 CLPX CCL20 CLTB MUC4 ARHGAP32 SRSF5 ZMYM5 KLF9 TPM4 UGT2B4 ADI1 NXT2 UBXN7 GFPT2 DNAJC22 HSPA2 ERAP2 HSPA4L DEFB1 COPA TDG
DGKZ PSMC1 SMAD3 PLIN3 ZBTB38 FLNA UGT2B15 CHMP4A ANXA10 CST6 IL7R TOB1 AKAP12 CEBPB TBX2 LMCD1 RAB11FIP1 YBX3 TNFAIP8 BPHL TMEM45A PGGT1B MYO5C EPYC TLR4
PTEN CALD1 MUC5B FBXO28 PODXL KCNN2 PBX1 LDAF1 PLCL2 ABLIM1 BTAF1 GALNT12 CYP27B1 LOC105375355 SAMD4A SERPINA3 PITX1 DDX24 ISG20L2 MNS1 CCNB1IP1 CD1E ZNF394 IL18 CD14
